Organism: Homo sapiens
Source: Harmonizome dataset LINCS L1000 CMAP CRISPR Knockout Consensus Signatures
Set type: gene perturbation
Association: gene-gene associations by differential expression of gene A following perturbation of gene B
Measurement: gene expression by L1000 assay

Increased expression (249):
RNF167 SMC1A POU2AF1 MMP12 CCDC47 PRKCA CSRP3 IMPDH2 XIC IGFBP2 ALCAM EPHB2 GANAB DEFA5 LSM5 SMARCD2 CHST2 PRSS21 FKBP10 XPO7 PLK1 CHN1 CSGALNACT1 PCDH9 NRGN
MT1G MAGEA3 MARCHF8 NPM3 SLC4A1 DEFA6 COPS7A PRAME ZNF395 CCNF CD79A NUCKS1 UBE2E3 TGM2 CIAO3 PDLIM4 DAXX EXOSC4 MRTFB RAD23B CCL18 FGFR3 KRT17 NGRN SIRT3
BASP1 ACOT7 PHB2 TMEM106B SRGN CCL5 DPYD LAGE3 CD81 CD27 IKBKE MT1HL1 PAX5 PTPN2 DRC9 DNMBP TAF15 CHPT1 TBL1X PDE4B GSTP1 ENTPD1 MT1X ADO FGFR2
GARS1 ATP5MC2 ACSL5 HSPH1 MTMR4 LAMC2 PRKAR1A PPP3CA ERGIC3 DMBT1 TERF2 NUDT4 APOL1 PRF1 C4BPA DDR2 MXI1 ACP5 HCRT KLHL22 CTSB CA12 PRPF19 CYP27B1 GRB7
RETREG3 RRAS2 CX3CL1 CXCL13 DCXR ALOX5 ECI2 SLC7A1 HLA-DPA1 MRPL40 ZFYVE9 PRKAG1 EIF2AK2 AKR7A2 SHCBP1 ACP2 RAB13 FABP6 PCYOX1L EPRS1 IDH2 TNC IGF2BP2 SORD FKBP11
HGSNAT CHSY1 FANCA SAP30 PDE2A SERPINA1 MRPS16 MT1H SLC7A8 SLC6A8 GPD1L NIPSNAP1 ST7 LMO2 RCN2 LRP4 TOR3A CCDC85B TMEM243 MBOAT7 PLP2 PENK ALAS2 ARL4A PITPNB
CNOT4 ITGA3 AMDHD2 AQP9 BRCA1 PCGF2 WNT5A MAVS XPNPEP1 FKBP14 EFNB3 GSTZ1 ANO10 RAB5C EIF2S3 TRAF4 FNTA ST13 UFC1 TRAPPC3 ROBO1 CD72 BIK HOXC6 PRAF2
CS NPAT COL7A1 MZT2A AMZ2 B3GNT1 UBE2J1 RGS20 TXNL4B ZNF266 ARF3 TCL1A WFDC2 DHRS11 NHS CREB3L2 DALRD3 FTSJ3 SLC25A14 ENO2 HLA-DRA HLA-DOB ACP6 ERF CDK5
AP2M1 GPI EIF1AX OSBPL10 SFTPC PIP5K1A KIF20A ST6GAL1 SRRD ACACA IQSEC1 PNOC TAPBP TBC1D5 OLA1 PDLIM1 CPOX AURKA CRYM ZDHHC6 AQP3 LYPD1 UTP14A TPST2 LIMS1
GDI2 MAST3 ASH2L PSMD3 CDH2 MKI67 LPIN2 DCUN1D1 AMMECR1 REG1A DPEP1 HLA-DMB MLH1 CBR4 ZNF428 PITPNA NDRG3 FLOT2 SUCLG2 ARNT2 CDK13 TPP1 XK FTO

Decreased expression (250):
MAP7, AZGP1, TIMP3, SCGB2A1, GPX3, FABP4, ADH1B, CRYAB, KDM5D, ATF3, DCN, ABCA8, RPS4Y1, RTN2, HSPB8, PROM1, KRT19, BEX1, EIF1AY, S100P, NID2, PERP, MFAP5, CILP, ADIPOQ,
EPB41L3, POLR2D, PKP2, RCAN2, TENT5A, APOD, DSP, RET, KLF6, ARHGAP29, SFRP4, SCGB1D2, THBS1, SRPX, EGR1, INSM1, PTGER4, DDX3Y, AHR, IFI44L, TAGLN, SCD5, STK26, ASPN, NPY1R,
GUSBP3, RHOBTB3, LCP1, TSPAN13, CD36, ATP1A2, TTN, FHL1, BEX4, ACKR3, FN1, MIR22HG, S100A4, MATN2, GAS1, PRKAR2B, TGFBR3, ECM2, MB, PLIN1, STK10, PLA2G2A, THBS4, NAMPT, CCNA2,
CITED2, LYN, PDLIM3, MCM2, CGA, FXYD6, SCGB2A2, RNF128, PTGIS, KRT23, SEPTIN10, DYNLL1, ZFPM2, HPGDS, GAL, CLEC3B, ANGPT1, DDX21, CFD, PHACTR2, ESRP1, EEF1A2, OLFML2A, MBL2, ENPP4,
MEN1, NRCAM, CALML5, FBLN5, NVL, CALCA, G0S2, ELN, ANK2, CXCL12, PPARG, CNPY3, ARMCX1, TNNC1, AOX1, TSPAN12, PDGFRL, AEBP1, PLK2, NFASC, CYB5A, NPR3, RSAD2, PIEZO2, OPHN1,
RAP1GAP2, KHDRBS3, SOWAHC, CD69, CPB1, KLHL41, SERPINB1, DDIT3, EPCAM, CDH1, DCLK1, TOX3, ENPP1, AGTR1, FBLN2, ACTA1, LXN, DHDDS, ME1, COLEC12, SCNN1A, PDZK1, CEACAM6, DHRS2, NOVA1,
DCHS1, FST, HEBP2, CXCL11, CTSD, LGR4, PLIN2, PEG3, SLC38A2, PPP1R15A, TUFT1, FILIP1L, DPP4, CPE, KCNE4, C3, PCK1, MGLL, SPRY2, LYZ, SPAG1, NPIPB3, GATA6, REEP1, CKM,
USP9Y, MYOT, CA3, SORBS1, PHLDA2, LGALS3BP, ALDH3A2, MYO6, CRIP1, CD55, CX3CR1, TFF1, PTPRN2, CCN2, AGT, SSPN, CLDN4, CTSK, SERPINF1, ZBTB20, VLDLR, CCN3, ISG15, NEFH, ANGPTL2,
PLXNC1, PXDN, THBS2, ITM2A, FABP5, MANSC1, AGAP1, RGS16, FRS2, P2RX4, ASCL1, CD164, DNAJA3, SMPDL3A, HSD17B2, PDGFRA, SERPINB2, LUM, MORC4, MCF2L, LRRC15, NOTCH1, LRRC1, SNAI2, CASD1,
PTGER3, CXCL10, DUSP1, SSH1, SEMA3G, COMP, CHGB, AMOTL2, CCNG2, DLK1, COL10A1, OSR2, CPM, LGALS13, PDLIM5, SKIC2, CLIC5, SLC27A2, ST18, SCGN, EIF5A, HSPB1, ERBB3, CEACAM1, EPS8L2

Gene set: ANO6
anoctamin 6. This gene encodes a multi-pass transmembrane protein that belongs to the anoctamin family. This protein is an essential component for the calcium-dependent exposure of phosphatidylserine on the cell surface. The scrambling of phospholipid occurs in various biological systems, such as when blood platelets are activated, they expose phosphatidylserine to trigger the clotting system. Mutations in this gene are associated with Scott syndrome. Alternatively spliced transcript variants encoding different isoforms have been found for this gene.[provided by RefSeq, Mar 2011] (NCBI Entrez Gene Database, 196527)
Link: https://ncbi.nlm.nih.gov/gene/196527
